Set: ASMTL
Species: Homo sapiens
Database: Harmonizome dataset CM4AI KOLF21J CRISPRi Gene Perturbation Atlas
Description: acetylserotonin O-methyltransferase-like. The protein encoded by this gene has an N-terminus that is similar to the multicopy associated filamentation (maf) protein of Bacillus subtilis and to orfE of Escherichia coli, while the C-terminus is similar to N-acetylserotonin O-methyltransferase. This gene is located in the pseudoautosomal region 1 (PAR1) of X and Y chromosomes. Three transcript variants encoding different isoforms have been found for this gene. [provided by RefSeq, Mar 2010] (NCBI Entrez Gene Database, 8623)
Set type: gene perturbation
Association: gene-gene perturbation associations by differential expression of gene A following perturbation of gene B
Measurement: gene expression by RNA-seq

Increased expression (221):
WEE2, CX3CL1, NXPH4, TRIM15, TEX13B, DNASE1L2, TMEM151A, CNTNAP4, CASP4, CLEC19A, CCL5, SPAM1, BSND, NDRG1, SIX2, HLX, RNF17, FGF21, VTN, ZSCAN5B, SLC26A1, CTRC, SCN2B, WT1, KCNJ4,
SULT1A4, HBB, SLC39A12, GALR2, GALR3, TMC3, GSTT2, TPPP, SLC22A9, STEAP4, FAM9B, SHE, FABP12, ASB17, RSPO3, OPRL1, MYOM2, SP7, UNC45B, ABCG4, TDRD1, EDDM3A, CRX, KRTAP5-7, TSNAX-DT,
COL24A1, ZG16, RD3, DNAAF1, KRT80, ASB4, BDKRB1, MIOX, OR52E5, FAM228A, GIPC3, PHF24, OOSP4B, C20orf204, TERB1, CFAP141, TAFA3, KASH5, MARCHF10, CCN6, SMIM40, SQOR, PNMA6F, KL, OSTN,
SCRT2, GOLGA7B, CKM, TRIM60, CCDC13, CCDC17, OASL, NKX2-6, PCDHA8, ACOT1, C1QTNF9, INSRR, CSAG1, DLK2, COX8C, LGSN, PLEK2, PGA3, C9, SASH3, RGS20, PGLYRP2, SLC22A11, TIGD3, SCNN1B,
DES, KRT14, DMRT3, SPHKAP, ZMYND10, TSPAN32, SLFN12L, CSF3R, IFI16, MT1A, RNF224, OR14A16, NTN5, RSAD2, SHOX2, SULT1E1, NOX1, NOX3, PKHD1L1, GLT1D1, SPINK9, MAB21L1, NUPR1, THTPA, IL13,
EFCAB9, TEKT2, PROK1, KCNV1, LCNL1, PRH2, GPR61, DRC1, GALNT5, GJC2, IRX5, IRX4, OR6B1, MNX1, ZC2HC1B, CD22, BTG4, GALNTL5, GRM6, PODN, CHST5, CD53, MMP13, PLA2G1B, APOL5,
PGR, ITPKA, CFAP126, SLC25A34, TSPAN19, SLX1B, SERPINB1, ISX, KCNA5, ANGPTL3, ANGPTL6, SFTA2, LYG1, VENTX, METAP2, OSTF1, MEI4, NCOR1, NHS, DUSP15, LOXL2, GPC2, MTPN, ITIH6, AP2M1,
PDE10A, PTPRM, CCDC180, KCNF1, IGSF21, FOXP4, TRANK1, E2F5, USP16, RNF150, DCAF10, CMTM4, DOCK2, LPCAT1, SNRPN, SPSB2, SPATA13, AMOTL2, CRADD, PLBD2, QRFPR, CAPN5, TEN1, LRPPRC, TAF1A,
ZNF541, DCAF12L2, RIPPLY2, TMEM176A, POLR1A, PTPN3, SEL1L3, SMC1A, NOL10, PRUNE2, MOB3A, VPS13C, LIN52, BAIAP2L1, PHLDA2, ACHE, PLCG2, PAFAH2, FOXO4, TMEM121B, BIRC6

Decreased expression (95):
SYT15B, TRPM6, TNFRSF10D, ABCC8, ZNF786, IP6K2, PCDHGB6, BBS5, SUN3, ATP6V1G1, AKR1B10, ANXA1, NFE2, WFDC13, TMEM71, GIP, PRR22, UPB1, PTH2, SYCP3, SMKR1, KLK14, IL2RB, SIGLEC15, SPAAR,
OTOF, SPMIP3, PIH1D2, CLEC4G, TRPC7, H3-5, POU6F2, WAS, TRIM68, MTBP, KCNG3, CEACAM19, RIT2, CLDN4, CDADC1, CSNK1E, WDR25, RPL37A, ZNF311, TSSC4, SPDYE10, RPS10, CEP68, FBH1, CPPED1,
CCNG1, MAGED2, PROX1, MIGA1, NDNF, CNTN2, BOLL, SYTL5, ZNF155, SAP30, VKORC1L1, ANXA3, SNRPB, YBX1, TMEM92, FRMPD4, NDUFA3, DDX6, RUNX2, ERC1, JPT1, HDAC10, RPS6, AKR7A2, MACC1,
SMIM14, CEP55, IDH1, NIPAL2, COX15, CATSPER4, KIAA1671, ADCYAP1R1, TBCA, PFDN6, UBP1, RAB5C, TRIP4, HSD17B1, UPK3A, GPR171, SLC25A16, DLEU7, TPMT, NEK3
